Genes Down-Regulated In Influence Of Spt4 Deletion On Expression In Yeasts (Biological Repeat 1) GSE33497
Mus musculus, Enrichr library HDSigDB Mouse 2021

Study: GSE33497
Set type: gene signatures collected for Huntington's disease research
Resource: https://www.hdinhd.org/

Genes (216):
Abcb10, Abcf3, Abt1, Agpat1, Agpat2, Aimp1, Alad, Alg8, Ap1g1, Ap1g2, Ap2a1, Ap2a2, Ap3b1, Ap3b2, Arcn1, Arfgef1, Arfgef2, Atp2b2, Atp2b4, Atp6v1h, Ccdc47, Cdc73, Cept1, Chd1, Chd2,
Chpt1, Clcn3, Clcn5, Clpx, Cnbp, Cnot6, Cnot6l, Copb2, Copz1, Copz2, Coro1a, Coro1c, Coro2a, Coro6, Csnk2b, Cstf3, Cth, Ctu2, Cyb5r1, D2hgdh, Ddx55, Dhrsx, Dhx16, Dis3, Dpagt1,
Dut, Eef1a2, Eif1, Eif1b, Eif2d, Eif2s1, Eif4a1, Emc1, Emc2, Exosc1, Exosc5, Fkbp2, Gapdhrt2, Gapdhs, Gck, Gcn1, Glud1, Gna11, Gna12, Gna13, Gna14, Gna15, Gnai2, Gnal, Gnao1,
Gnaq, Golph3, Golph3l, Gtf2f2, Gtf2h3, H2ac20, H2ac21, H2aj, Hdac1, Heatr5b, Hk1, Htatsf1, Impa1, Impa2, Impact, Ipo9, Kdelr1, Kdelr2, Kdelr3, Lclat1, Letm1, Letm2, Lias, Lipt2, Lpgat1,
Metap2, Mpst, Mrpl17, Mrps9, Naa15, Naa16, Naa25, Naca, Naf1, Ncbp1, Nmt1, Nmt2, Nob1, Nup155, Nutf2, Nxf1, Nxf3, Nxf7, Orc2, Pcna, Pdcd5, Pepd, Pfdn4, Pgm1, Pgm5,
Pomt2, Por, Ppp3r1, Ppp3r2, Prpf31, Psmd6, Pudp, Rabac1, Rack1, Rbm19, Rdh12, Rhoa, Rhob, Rhoc, Rpe, Rpl27, Rpl29, Rpl3, Rpl32, Rpl34, Rpl35a, Rpl35rt, Rpl36a, Rpl36al, Rpl37a,
Rpl37rt, Rpl3l, Rpl6, Rpl9, Rplp1rt, Rplp2-ps1, Rps10, Rps14, Rps21, Rps27a, Rps29, Scfd1, Sec14l2, Sec14l5, Sec23a, Sec23b, Selenoi, Sil1, Sirt1, Slc25a15, Slc29a1, Slc29a2, Slc29a3, Slc29a4, Slc66a1,
Smarca1, Smarca5, Smc6, Sptlc1, Sqle, Srp68, Srp72, Stx1a, Stx1b, Stx2, Stx3, Stxbp1, Stxbp2, Stxbp3, Taf12, Tcp1, Thumpd1, Tia1, Tmed10, Tmed4, Tmed9, Tmf1, Tnpo1, Tnpo2, Tomm40,
Tomm40l, Top1, Top1mt, Tpt1, Trit1, Tst, Tufm, Vapa, Vapb, Xpnpep1, Xpnpep2, Xrn2, Ywhae, Zcchc13, Zmpste24, Zpr1
